# IRF4 (DataSet_01_262)

Organism: Homo sapiens
Source: KnockTF
Method: differential expression after knockdown or knockout of a transcription factor or cofactor; direction is not given

Most changed genes, in the source's order (500):
IFITM2, PLAC8, GSDME, LYSMD2, CENPF, GSPT2, ABCB9, ALDOC, RGS16, MYL2, VPREB3, BCL6, BRSK1, ADM, RAMP1, RGS13, TRPM4, TGFBR3, SUB1, LTB, ZIC2, SOX2, CD58, LTA, MAPK13,
PTK2, SACS, RRAGD, SEC24A, CFAP68, RPRML, TSPO, PLA2G4B, CFAP74, TESK2, PAG1, TWSG1, CTXN1, BATF, SMARCD3, ZFAND2A, SMIM14, TM6SF1, SLC35E1, PFKFB4, CLYBL, MCMDC2, PNOC, POU4F1, TMEM254,
PTGER4, LGMN, ANXA5, TMEM17, IRF4, STAT2, ELAPOR1, ALPP, MIPEP, PTMA, NTF3, SPIB, CMKLR2, OAS1, GOLGA8B, SLC39A8, LOC90586, THOP1, SLC44A1, SEMA4A, PLEKHA1, IL7R, PARN, URI1, NEK6,
DDIT3, ZNF549, KIFC1, FAM111A, IL17RD, CD22, SELL, WNT5B, DNAJC10, ASPH, CHRNA5, RGS1, GNG11, WNT3, SOCS2, LY6E, UAP1, VPS37B, GNG7, PAPSS1, SLC7A5, ST3GAL5, TEAD2, CD46, DUSP19,
SENP2, DDX51, SSTR2, SLC39A1, PTPRCAP, IRF8, TMEM101, MAP3K20, HEY2, DR1, OSBPL10, HLA-DOB, ZMAT3, PARP15, SORL1, RAB3GAP1, MBD4, TTLL3, SULT1A1, KHDC4, PPP3CB, NEIL1, GRK5, DEPTOR, SLC7A1,
CD38, ZNF419, CAMKMT, HSD17B8, KCNH6, TNFRSF13B, CYP26A1, IL10, COA8, BNIP3, TMEM267, SPTLC1, LMNB1, PLEKHA7, SHROOM4, TMEM117, FKBP14, VPS26A, IER5, INSIG1, FCF1, TRIB1, EID2B, RRAS, ZNF559,
RXRA, ABCA6, JADE3, WSB1, IRF1, PLEK, MLKL, BMPR2, GNL3L, GRIPAP1, TRAP1, SEMA3E, TFDP2, SND1, ARPC1B, UBL3, FHOD3, CD52, SLC4A7, STK24, PCGF2, MAD1L1, MCM8, WIPF1, FBXO15,
C19orf48P, MINDY1, ITGA4, CNR1, FOXC1, COQ9, ZNF394, ZNF577, DOCK10, NKTR, ASPM, SYK, HLA-DPB1, KLRC3, MTF2, RAB40B, ADGRL1, DENR, PKHD1L1, PAFAH1B3, AVPI1, SLC25A15, N4BP2, ABLIM1, METTL21A,
MAGEF1, LITAF, ZNF682, ADD3, ARL16, DECR2, BRD3, LPP, ARHGAP9, CREB3L2, INIP, FAM81A, CYRIB, CD320, HACD4, PTBP3, CR2, ENKD1, PDLIM1, HACD2, TNF, CEACAM1, POFUT1, NUF2, RPL29,
SPACA9, RUBCNL, SGTA, ACY1, ERGIC1, ELL3, SPIRE1, OCIAD1, KCNK12, HARS2, ZNF83, FBP1, SAR1B, REPIN1, ARID3A, XBP1, ERN1, WDR19, SETD4, CEP19, CCBE1, PMAIP1, VPS37A, TMEM79, HLA-DMB,
PLEKHH3, BTN3A2, RAB8B, GSTM1, TUBB2B, NREP, NOL9, TXNDC5, PHOX2B, PTP4A2, GNA15, ADISSP, CCDC28A, KLHL42, DBN1, CCDC110, RB1, DTWD2, LOC440926, TAP2, SLC25A40, PILRB, LOC93622, SEPHS1, SAMD9,
MCOLN2, SUGT1, ESRRA, PIK3CG, NCOA1, GNA13, LMOD3, LOC729603, SUPV3L1, TMEM156, PIGA, DDIT4, NUP43, POLQ, RITA1, TMEM64, VDAC3, RENBP, TMEM154, SNX29, GOLM2, HES6, TSLIG1, QPRT, USP44,
LOC613037, ZBTB25, KCTD5, PXK, ENTPD4, TNFRSF1A, PRDM10, BOP1, TMEM91, LAT2, CARD11, LGALS3BP, LILRB1, FAM107B, XRCC2, CD82, FNDC1, BLZF1, ZDHHC9, SLC25A10, REXO4, TGDS, UTP14C, LRRFIP1, BTAF1,
LOC723972, EEIG1, AHSA2P, PITPNB, NCAPG2, LCOR, SEC24D, IFRD2, FIBP, PPM1M, ZNF669, EDEM1, OXCT1, CLN8, CD83, NT5DC2, KATNB1, LEP, PTS, CDC16, COX5B, CD53, LYL1, DLEU1, DMXL1,
TSPAN9, ANKRA2, OR7E37P, IFI16, SLC16A12, CAPNS1, HDGF, ZNF529, IMP4, TMC5, PSAP, LHFPL2, SRM, GSTO2, PRDM4, SNAPC1, AMT, CHMP3, PSMB5, TENT5C, CBX1, WDR5, PSMB9, IRAK2, SCD,
CSRP2, HRK, UBQLN1, IAH1, SNORD36C, VCPKMT, IL18, PHYH, MAPK9, E2F5, MRM3, CNOT7, HOOK2, RHBDD1, ZNF652, PSMC3IP, PNPT1, AIRE, MAP3K8, ATP6V1F, SPATC1L, MORF4L1, NDUFS2, TMEM263, PITPNC1,
TMEM230, LBH, TBC1D19, TLR10, MTX3, BTNL9, ATP5MC1, LARS1, RAB37, C12orf57, CHST7, LOC168474, MON2, ARL2, XPOT, RALB, ATF5, AP3M2, ANKRD28, PIK3R2, SRGN, TCEA2, SUCLA2, KPNA2, PARP4,
COL9A3, MDC1, PGM2, PCBP3, LETM1, GOLGA3, CMTM7, SCLY, CPNE3, DNASE2, LOC285074, RNF125, ATM, SLC37A4, CEP15, CHI3L2, DDX17, PPA2, RCOR2, SLC44A4, ALDOA, OAT, MAPRE2, TBC1D10C, SENP7,
OIP5, TOP3A, BCAT1, PRXL2A, CCNA2, STRA13, H1-10, CALM1, ULK1, DPM2, HECTD3, RELB, FKBP11, ATOSA, MEF2D, NEIL2, PTGES2, MICB, EXO1, AMZ2, RPL28, NIPSNAP1, BLOC1S6, VPS37C, HLA-DRA,
IARS1, TMEM41B, RAB18, LCT, PPM1E, TUBE1, TYRO3, DOCK8, RAB9A, FHL5, GPR160, RPS6KB2, RRAGA, USB1, GALNT3, AMDHD2, DNPH1, ERICH1, ACIN1, RASGRP2, FRZB, ATOX1, ELOVL2, UBE2F, PCK2
